CPC018 MCF7 24H-ym 90709-10.0
Homo sapiens, Enrichr library LINCS L1000 Chem Pert

Set type: genes differentially expressed after treatment with a drug or compound
Resource: https://clue.io/

Up-regulated or higher (21):
ADCY2, ADH5, AMACR, ASRGL1, BHLHE40, CDC5L, CYLD, FDFT1, FERMT2, GUF1, GYS1, HESX1, ITGA10, L1CAM, MSX1, PPIA, SMNDC1, ZNF783, ZNF79, ZNHIT2, ZNHIT6

Down-regulated or lower (20):
- CYP51A1 (cytochrome P450 family 51 subfamily A member 1)
- ANKRD36BP2 (ankyrin repeat domain 36B pseudogene 2)
- DMWD (DM1 locus, WD repeat containing)
- ATOX1 (antioxidant 1 copper chaperone)
- DSN1 (DSN1 component of MIS12 kinetochore complex)
- CACNA1I (calcium voltage-gated channel subunit alpha1 I)
- DENR (density regulated re-initiation and release factor)
- ATP8B2 (ATPase phospholipid transporting 8B2)
- SMYD3 (SET and MYND domain containing 3)
- PPBP (pro-platelet basic protein)
- HNRNPH2 (heterogeneous nuclear ribonucleoprotein H2)
- PDE4DIP (phosphodiesterase 4D interacting protein)
- TBC1D1 (TBC1 domain family member 1)
- ADSS2 (adenylosuccinate synthase 2)
- DRD1 (dopamine receptor D1)
- PLEKHH3 (pleckstrin homology, MyTH4 and FERM domain containing H3)
- NRTN (neurturin)
- CGREF1 (cell growth regulator with EF-hand domain 1)
- GTF2E2 (general transcription factor IIE subunit 2)
- NRSN2 (neurensin 2)
